Set: BRD-K58214070_N-{3-[(2-Chloro-acetyl)-(4-nitro-phenyl)-amino]-propyl}-2,2,2-trifluoro-acetamide_A375_6.0_h_10.0_um
Species: Homo sapiens
Database: Harmonizome dataset LINCS L1000 CMAP Signatures of Differentially Expressed Genes for Small Molecules
Set type: small molecule perturbation
Association: gene-small molecule associations by differential expression of gene following small molecule perturbation
Measurement: gene expression by L1000 assay

Increased expression (162):
IGFBP5, IER5, NFKBIA, SCD, EIF1, LARP6, GPM6B, MXI1, IGFBP2, INSIG1, 1060P11.3, TNNT1, UCHL1, NEAT1, DDIT4, CDKN1A, STC1, NELL2, ATF4, ARHGEF2, CYP4B1, KCNK1, COCH, KLK10, KRT6A,
BTG2, CD55, JUND, SELE, ZFP36, FOSB, CES1, HMOX1, CXCL3, BNIP3L, JUN, HERPUD1, TRIB1, ZFP36L1, GLUL, JUNB, PFKFB3, FTH1, BTG1, MAFF, GRB7, ALDH3A1, ATF3, CHAC1, ABCC1,
DDIT3, GADD45B, SLPI, CD163, SDC1, HMGCS1, KRT5, ZNF586, DNAJB1, RGS16, SQSTM1, MT1M, BHLHE40, ARC, TNFAIP6, CHI3L1, KLF5, SIK1, SFN, MMP11, HBP1, AKR1C1, IER2, NRCAM, KLHL21,
XIST, FBN2, PLPP3, MCL1, HSPA6, SLC7A11, DUSP5, CTSL, BNIP3, OSBPL1A, MAN1A1, MT1X, HCAR3, CRABP2, IFRD1, FASN, FOS, HBEGF, KLF6, C1QA, DCN, FOSL2, BAG3, PDGFRL, SAT1,
CD69, HSPA1A, AKR1B10, RTN2, KLHL24, FADS1, FOXO3, EGR3, BTG3, NR4A1, LDLR, NAMPT, TRIM16, GJA1, EIF5A, DUSP1, SLCO4A1, CA2, SPARCL1, PAPSS2, STC2, MB, KTN1, ARNT2, AK4,
SLC6A8, NUPR1, TMEM158, SLC2A3, CXCL8, CASP7, KDM3A, HILPDA, DEPP1, KLF4, RHOB, NR4A2, VEGFA, KRT14, SOD2, PHLDA1, PPP1R15A, CCNL1, COXFA4L2, SELENBP1, ME1, EGLN3, EPHX1, PMP22, UGDH,
THBD, HK2, AKR1C2, NDRG1, PDZD2, ADM, PMAIP1, EGR1, SERPING1, RGCC, EIF4A1, NPC1

Decreased expression (52):
ADO AMACR AREG ARHGDIB ARL6IP5 AURKA B3GNT1 CCND2 CCR7 CD200 CDH2 COG2 CRYBG1 CSGALNACT1 CTSG DKK1 EED EIF4B ENC1 ERBB3 FEN1 HOXA10 HOXC6 IGFBP7 JADE2
KCTD12 KRT7 MGP NAP1L3 NAT1 NRIP1 PIK3R1 PLEKHF2 PTCH1 RNF128 RPS11 RRS1 S100A11 SFRP1 SLC1A1 SORL1 SPARC SUOX TARP TFPI2 TGFBR2 TLE1 TLR4 TNC TRAPPC4
TSPAN8 ZBTB18
